Organism: Homo sapiens
Source: Harmonizome dataset Carcinogenome Chemical Perturbation Carcinogenicity Signatures
Set type: small molecule perturbation
Association: gene-small molecule perturbation associations by differential expression of gene following small molecule perturbation
Measurement: gene expression by L1000 assay

Increased expression (44):
ABCC5, MOK, BACE2, CBR3, SIRT3, NMU, INPP4B, ST3GAL5, UBQLN2, PPARG, PRR15L, GSTZ1, TREM1, XPNPEP1, MAP7, TLR4, WDTC1, TIAM1, SLC37A4, SOCS2, ATP11B, LOC122526780, PRKCH, RIC8A, GPATCH8,
RNF167, PABPC4, DIPK1A, DNAJB2, DCUN1D4, ACTMAP, UFM1, OLFM4, R3HDM4, GID8, DYNLT3, COCH, STAT3, NDE1, PARP1, HS1BP3, PLEKHA5, SNCA, OGFOD1

Decreased expression (22):
- PCCB (propionyl-CoA carboxylase subunit beta)
- PCNA (proliferating cell nuclear antigen)
- IARS2 (isoleucyl-tRNA synthetase 2, mitochondrial)
- ST6GALNAC2 (ST6 N-acetylgalactosaminide alpha-2,6-sialyltransferase 2)
- FGFR4 (fibroblast growth factor receptor 4)
- RPS5 (ribosomal protein S5)
- PGM1 (phosphoglucomutase 1)
- PECR (peroxisomal trans-2-enoyl-CoA reductase)
- AZGP1 (alpha-2-glycoprotein 1, zinc-binding)
- SPAG4 (sperm associated antigen 4)
- DERA (deoxyribose-phosphate aldolase)
- BDH1 (3-hydroxybutyrate dehydrogenase 1)
- MAPK13 (mitogen-activated protein kinase 13)
- NRIP1 (nuclear receptor interacting protein 1)
- PROS1 (protein S)
- SLC35F2 (solute carrier family 35 member F2)
- PANX1 (pannexin 1)
- LFNG (LFNG O-fucosylpeptide 3-beta-N-acetylglucosaminyltransferase)
- LRRN2 (leucine rich repeat neuronal 2)
- ELOVL4 (ELOVL fatty acid elongase 4)
- GLDC (glycine decarboxylase)
- CALML5 (calmodulin like 5)

Gene list: CRCGN011_HEPG2_24H:K16
isopropyl-n-(3-chloro?phenyl)carbamate 4.95 um perturbation at 24 h in HEPG2 (Carcinogenome)
